CRCGN017_MCF10A.WT.HP_24H:L02
Homo sapiens, Harmonizome dataset Carcinogenome Chemical Perturbation Carcinogenicity Signatures

o-nitrotoluene 33.6 um perturbation at 24 h in MCF10A.WT.HP (Carcinogenome)

Set type: small molecule perturbation
Association: gene-small molecule perturbation associations by differential expression of gene following small molecule perturbation
Measurement: gene expression by L1000 assay

Increased expression (23):
AGL, P4HA2, RELB, KLHL21, SPAG4, C2CD2, LOXL1, PTGS2, HBB, MNAT1, ADO, HBA1, FIS1, CCL2, PRR14L, WASF3, SLC27A3, ZNF586, PKIG, KIF5C, MYOM1, TM6SF1, SLC9A8

Decreased expression (15):
TSPAN4, PARP2, KRT14, ETFB, PLK1, MT2A, WASHC4, MAP4K4, NUP85, TLCD3A, ADI1, TARBP1, TOMM34, SUMO4, RPS5
